Organism: Homo sapiens
Source: Enrichr library Sciplex Drug Perturbation Signatures 2025
Set type: genes differentially expressed after treatment with a drug or compound
Resource: https://jaspar.elixir.no/

Up-regulated or higher (497):
AAK1, ABCA10, ABHD12, ABHD2, ACLY, ADAM10, ADAMTS19, ADGRV1, AGR2, AHCTF1, AHNAK, AKAP9, AKR1C2, AMFR, ANK3, ANKIB1, ANKRD13C, ANKRD28, ANKRD46, APBB2, APOD, APTX, AQR, ARFGEF1, ARGLU1,
ARHGAP26, ARHGEF3, ARK2N, ARL8B, ASCC1, ASTN2, ATAD2B, ATG14, ATP5F1A, ATP5MJ, ATP6V0B, ATP6V1C1, ATP6V1G1, ATP8A2, ATP8B1, ATRN, ATRNL1, ATRX, ATXN3, ATXN7, AVL9, BABAM2, BAG5, BCAS1, BCAS3,
BICDL1, BMPR1A, BPTF, BRD10, BRWD1, BTRC, C2CD3, CABLES1, CALCR, CAMK1D, CAMKMT, CAPZA1, CARMIL1, CASK, CASTOR2, CBFA2T2, CCDC12, CCDC91, CCNL2, CCSER1, CDK13, CDK19, CDPF1, CDV3, CDYL,
CEACAM5, CELSR2, CEP128, CEP350, CEP83, CERS6, CFDP1, CHCHD3, CHD1, CHD7, CLIP1, CLTC, CLU, CNKSR3, CNPY2, COA1, COG5, COPG2, CPA6, CRBN, CREBBP, CRK, CSTB, CSTPP1, CTNND2,
CTSD, CXXC5, DAG1, DCAF6, DDB2, DDX50, DHRS7B, DIAPH2, DIP2B, DMAC2L, DNAH14, DNAJC13, DOCK4, DOP1B, DPH6, DRAM1, DSCAM, DSPP, DST, DTNB, EFCAB14, EHMT1, EIF3A, EIF4B, EIF4EBP2,
EMP2, EMSY, EPB41L2, EPHA4, EPS8, EVI5, EXOC7, FADS2, FAM117A, FAM117B, FAM219A, FANCA, FANCC, FBXL20, FBXO9, FBXW7, FGF12, FIGN, FKBP8, FLNB, FOSL2, FOXK2, FOXN3, FRYL, FUT8,
FZR1, GALNT15, GALNT6, GANAB, GAPVD1, GARRE1, GEMIN5, GLCCI1, GLCE, GLRA3, GNB1, GNGT1, GNPTAB, GOLGB1, GON4L, GPR137, GPRC5A, GREB1, GRHL2, GRID1, GSK3B, GSTM3, GTF2I, H2AC6, H2AZ2,
H2BC5, H4C8, HACD2, HAUS6, HDGF, HELZ, HERC4, HIF1AN, HINT1, HLA-B, HLCS, HNRNPUL1, HSCB, HSP90AA1, HUWE1, IGF1R, IGFBP4, IGFBP5, IGSF1, ILF2, IMMT, INSIG1, INTS6, IP6K2, ITM2B,
ITPRID2, ITSN1, JADE3, JMY, KCMF1, KCTD20, KDM2A, KDM5B, KLHL13, KLHL24, KMT2C, KPNA2, KRIT1, KRT18, KTN1, L2HGDH, LAMA5, LARP1B, LDLRAD4, LMBR1, LNX2, LRBA, LRIF1, LRP11, LRRC58,
LTBP1, LUC7L3, LURAP1L, LY6E, MACROD2, MALRD1, MANF, MAP3K3, MAP7, MAPKAP1, MBOAT1, MBTPS1, MCCC2, MED13L, MEGF9, MFSD11, MFSD12, MIB1, MLLT3, MNAT1, MPP2, MREG, MRTFA, MRTFB, MSI2,
MTHFD1, MTOR, MTUS1, MYH14, MYOF, N4BP2L2, N4BP3, NAA50, NAALADL2, NAV1, NBAS, NBEA, NBEAL1, NBPF10, NCAPG, NCOA3, NCOA6, NEBL, NEDD4L, NEK7, NFX1, NPEPPS, NR2C1, NRAS, NRCAM,
NRDE2, NRP1, NSMCE2, NUP88, OAZ1, ODF2, OSBPL10, OVOL2, PACS1, PALB2, PALLD, PARD6B, PAXBP1, PCM1, PCNT, PDIA3, PDZD8, PEX14, PHACTR2, PHC3, PHF21A, PHIP, PHLPP1, PIAS1, PIGL,
PKN2, PLEKHA5, PLOD2, PLXDC2, PMEPA1, POLR2E, PPM1D, PPM1H, PPM1L, PPP1R13B, PPP2R5E, PRDX1, PRLR, PROC, PRPF3, PRRC2C, PRSS23, PRXL2A, PSMD5, PTBP3, PTGES2, PTK2, PTPN21, PTPRK, PUM1,
PWWP2A, RAB27B, RABGAP1, RAD23A, RALGAPA1, RALGAPA2, RALGDS, RALGPS2, RALY, RANGAP1, RAPGEF2, RASGRP1, RBL2, RDX, REEP3, RERE, RETREG3, REV3L, RGS22, RGS6, RIC1, RIN2, RMND5B, RNF115, RNF213,
RO60, RPL18, RPLP0, RPN1, RPS28, RPS5, RSBN1, RTN3, S100A10, S100PBP, SACK1B, SAMD12, SATB2, SBF2, SCAF8, SCFD1, SCMH1, SDC4, SDCCAG8, SDK1, SEC24B, SECISBP2, SEMA3C, SEPTIN7, SERPINA2,
SETD2, SETD3, SFTPA2, SFXN5, SGCG, SGMS1, SHISA9, SHROOM2, SIAH2, SIPA1L1, SIVA1, SKAP2, SKIL, SLC12A2, SLC16A6, SLC24A3, SLC25A42, SLC35D2, SLC35D4, SLC38A2, SLC44A1, SLC4A7, SLC6A14, SLC7A2, SMARCC1,
SMG1, SNRPD3, SNW1, SNX27, SNX29, SORT1, SOS1, SOX4, SPATS2L, SPG7, SPPL2A, SPTBN2, SPTSSB, SRSF4, STARD13, STAU2, STC1, STK4, STRN3, STX12, STX5, SUCLG2, SUFU, SURF1, SYNE2,
SYT12, TACC1, TAF2, TANC2, TBC1D4, TBC1D5, TBC1D9, TBL1XR1, TCF3, TENT2, TFAP2C, TFF1, THBS1, THOC7, THSD4, TIMELESS, TINCR, TKT, TMBIM6, TMED4, TMEM131, TMEM150C, TMEM161B, TMEM165, TMEM59,
TNK2, TOP2A, TOX4, TPD52, TPD52L2, TPT1, TRAFD1, TRIM33, TRIQK, TRPC4AP, TSG101, TUT7, TXNIP, UBE2Q1, UBE2R2, UBE4B, UBL3, UBR3, UGDH, ULK4, UPF2, URI1, USP3, USP48, VAV3,
VGLL4, VIRMA, VPS45, WAC, WIPI1, WNK1, WWOX, XKR6, XPR1, ZBTB2, ZBTB20, ZBTB35, ZFAND3, ZMYM2, ZMYND8, ZNF2, ZNF407, ZNF609, ZNF644, ZNF652, ZRANB3, ZSWIM6

Down-regulated or lower (500):
LGALS12 HNRNPAB SLC35E1 DARS1 MLPH NSD1 LOC112694756 UQCRC1 MED27 UBE2H CAPZB RPL4 RPL13A TRIM37 CCDC14 NPAS3 RPS17 CCND1 WEE1 CCNI FOXP1 SUPT16H SIL1 TET2 SNRNP70
PMP22 MACROD1 MYL6 MCM4 RRBP1 NQO1 CELSR1 RSL1D1 G2E3 STAU1 UBE2D3 YWHAE CALR RHOC EIF2AK2 YWHAZ ABCA3 FBXL17 RBM3 HNRNPK USP15 NUP62 DHX15 ARHGAP32 KDM2B
PPP1R9A TOP2B EIF4G3 PPFIA1 GAPDH DDX56 MZT2B PAWR ZNF638 BCL2 RAB6A EIF2A ITPR2 CMIP ASCC3 RACK1 PKM ZBTB7A ATP6AP1 MACC1 PRPF40A GPC6 PGR CDH15 PSMD7
RUNX1 AK7 MYO19 MCCC1 RPL15 ZHX2 ITGB5 ACTN4 RCOR1 FLNA LDLR RPL28 RPL32 HSPD1 CORO1C PPIG BBX POLE2 RPL37 RPL10A NHSL1 DOCK1 TOP1 ADAT1 HCFC1
PARD3B EIF3I EEF1A2 FBXL18 PTPN1 EPB41L4B VCL SPNS1 TRIM28 TUBA1B SLC6A4 NAP1L1 RAB21 DSTN ERGIC1 TMSB10 EIF5AL1 TTL FNDC3A ACTG1 GNAS IQANK1 CPT1A RPS6KB1 MED12L
TMEM117 RIGI SLMAP BAZ2B SRPK2 EIF4G1 GLO1 ZNF431 CTSA NUMA1 SLC19A1 PSMD6 SLC25A1 LRPPRC DLGAP5 NFE2L2 ETF1 LMNA SEPTIN6 MRPL13 AUTS2 NECTIN2 CRTC3 PPDPF CBX5
MYO5A TXN2 DNM2 BCR TMCC1 ACTR2 PRDX2 SUPT3H RPS15 HNRNPF AZIN1 ZMYM5 TNPO3 RPL35 TUBB RPS19 CSTF3 UBA1 ATXN1 DLG5 FAM193A BCLAF1 PATJ SCCPDH PKP4
GPATCH8 VPS72 MARCKSL1 MYH9 WAPL JAK1 ATXN10 BCAS4 INPP4B ASAP1 RPL37A CADPS2 DCAF4 COIL MAN2A1 ICA1 TSC22D1 TRA2A UBAP2 NOL11 ZC3H14 DDX54 SIK3 CBX1 KDM3B
FRS2 ZFHX3 NUCKS1 KIF13A MPHOSPH9 EIF2S1 HEATR6 ESR1 KPNB1 RPS7 TRMT2B TMOD3 SETD1B DNAJC1 CREB1 S100A11 LRRFIP1 TOM1L2 PAICS EIF3B EXOC4 TNPO2 RRP12 RNASE1 RPS27A
RAD23B PRKDC CHD9 SYTL2 SND1 PITPNC1 SETX UBB ITPKC LPP ANP32B HIF1A TOB2 GDI2 LAMC1 CCT2 ANKS1A ATP9A SFPQ NSD2 RPLP2 PARD3 RPS29 CAMSAP2 CENPB
RAB10 TRIM24 MTDH HNRNPH3 R3HDM2 RYK VAV2 RPL12 MUSK PIK3R1 MYO9B COPE GNPDA1 SPIRE1 PPP6R2 GALC DENND5B ZDHHC14 VDAC2 MAVS NUP98 NHP2 AP2M1 PALS1 STK39
AREG ARIH1 MYO6 EPB41L1 RSU1 ACBD6 H3-3B BRI3BP NUDCD1 EML4 PRKRIP1 MKI67 BRIP1 MAP3K20 RPL7L1 GPBP1 HERC1 ABAT GLG1 FGF13 RPLP1 ABHD17C TPM3 RPL7A ARPC4-TTLL3
PPP2R2D ERBB4 NOLC1 TMTC3 NR2F2 WIPF2 IMMP2L PRKAR2A ECHS1 ZNF146 CLSTN2 PAPOLA RPL8 RPL30 ANKS1B DCAF7 VMP1 CEP95 BIRC6 PARP14 NUTF2 EZH2 MAML3 MAGED2 TPM4
TXNDC11 SLC16A7 HDLBP ZNRF1 MYO5C KRT8 BRD2 H1-10 RHEB TBL1X WWC1 PLCB1 RPS14 CKAP5 VKORC1L1 ZXDC NR6A1 ELOF1 KIF4A DPM1 RPL29 RPS11 PCED1B HIPK2 LRP8
JMJD1C ADNP PICALM HSPB1 SEPHS2 ATIC BMPR2 RBM39 RGS12 KIAA1671 MYO1E BAIAP2L1 RPS8 SCAMP2 PFDN4 MIDEAS LGALS3BP TMEM178B MAP4 HS3ST3A1 TPI1 TRAP1 POTEF SSU72 TM7SF2
GATA3 MDM2 ANKRD11 DNAJC5 JARID2 RPL27A SLC52A2 RPS16 PPP1R12A EEF2 PTPRJ TBCA PRKD2 AFF4 HLA-E MTA3 EXOC5 BMP7 HELZ2 KANSL1 RPL31 DCDC2 LRMDA SMURF2 CHURC1
SMG6 PIKFYVE KCNMA1 RPL21 NDUFB10 SERPINA3 CYBA SPOP COX4I1 TRPS1 RFWD3 RPS2 MTR RPS23 MAPKAPK2 KYNU POLR1A IFT22 GLYR1 ESYT1 CAPNS1 GPBP1L1 RPRD2 EPRS1 RPS21
MAP4K4 CLTA GFRA1 KAT6B PCDH7 EVL SF3B2 CCDC88C OSBPL8 SEPTIN9 AIG1 SHANK2 PTEN CORO1B STAT3 LNX1 FAU RAB40C STRBP PRKCA MAP2K4 TPM1 EEF1D UNC45A LSM14A
ENO1 FGD4 CALM1 PFKP SIDT1 PDZRN3 SKP1 KCNK6 BCL7A EZR STIP1 FAM168A SMIM14 CALU PCNP NCKAP5 PTMS SAMD4A NCOA2 NACC1 RPL11 SNX14 COX6C TBC1D16 WDR1
MRPS25 ELP2 ARHGAP35 MAP3K9 SLC7A1 SPG11 KCNK5 ARPC5 PABPC1 BSG SRP72 IFI6 ELAPOR1 THOC2 TASP1 KRT19 UBR5 SLC43A2 PIP5K1A PCBP3 PTPRG CLOCK ANXA2 MSH3 NRG3

Gene set: MCF7 TRICHOSTATIN A 10NM 24H
